Organism: Homo sapiens
Source: Enrichr library L1000 Kinase and GPCR Perturbations
Set type: genes differentially expressed after knockdown, knockout, mutation or overexpression of the named gene
Resource: https://clue.io/

Up-regulated or higher (300):
ABCC5, ABI3BP, ABLIM1, ACAP1, ACOX3, ACTR10, ADAM12, ADAM30, ADAM8, ADPRH, AGRN, AHSA1, AKAP13, ALDH3B2, ALG3, ALLC, ANGPTL7, AP1AR, ARHGEF38, ARK2N, ARSJ, ATF6, ATXN7, ATXN7L1, AVP,
AVPR1A, B9D1, BIN3-IT1, BMP1, BMP10, BPNT2, C1orf54, CACNA1F, CCDC82, CCIN, CCL20, CCL22, CCT8L2, CDH12, CDKL2, CDON, CDSN, CDX2, CHKA, CHRD, CHRM2, CHRNA2, CIAPIN1, CIC, CLDN14,
CLN6, CNDP2, CNOT4, COL6A2, CPEB3, CPLX2, CRYGB, CSNK1G1, CTNNA1, CYP4F11, DCHS1, DCHS2, DDX49, DDX51, DISC1, DKKL1, DLGAP1, DOK2, DOP1A, E2F3, ECT2, EIF4G1, EPCIP, EPHB3, ERCC1,
ESPN, ETV1, ETV7, EXOC6B, EXTL3, FAHD2A, FAM168B, FAM182B, FARS2, FBXL5, FBXL8, FBXW10B, FCGR3B, FEZF2, FMO6P, FN3KRP, FNDC8, FOLH1, FOLH1B, FOXC2, FRAT2, FRMD1, GDF11, GEMIN2, GLB1L,
GPR137, GRK4, GRM1, GSTCD, GUCA1B, H1-6, H4C8, HCN4, HECTD4, HERC1, HIF3A, HSD17B8, HSPA9, HSPBP1, IL10, IL5RA, ILF3, INPP5K, ITPKC, JMJD7, KEAP1, KIF25-AS1, KIR2DL2, KIRREL1, KLRD1,
KMT2D, KPLCE, KRT19P2, KRT83, KSR1, LAG3, LAMP2, LARP7, LCMT2, LGALS13, LINC00260, LINC00472, LINC01711, LOC100128640, LOC100130354, LOC100131298, LOC100507284, LOC339290, LOC440792, LTB4R, LYPLA2, LYPLA2P1, LYST, LYZL6, MAL,
MAP3K11, MAP3K12, MAP4, MAP4K1, MBL1P, MBNL2, MECOM, MFN1, MGC2889, MLLT10, MLNR, MRPL17, MRPS11, MRS2, MSH6, MUC7, MYO7A, MYO7B, N4BP2L2-IT2, NADK, NAPG, NBR2, NOL4, NOL7, NOX3,
NPAP1, NPBWR2, NPVF, NSUN5P1, NXF2, ODAD2, OLFML2A, OPRM1, OR10H3, OR1A2, OR2C1, OR7A17, P3H1, P4HA1, PAN2, PCDHB8, PCYT1A, PCYT2, PDE3A, PDE6G, PHF14, PIP5K1A, PLCB1, PLCB2, PMFBP1,
PMS2P4, POFUT2, POU2F3, PPAN, PPP1R13L, PRPF38B, PSD4, PSMB1, PTMS, RAB6A, RASSF8, REG3A, REN, RFC1, RGS6, RHEB, RNF126P1, RPGRIP1, RPL37, RPS3A, RRAGC, RSRP1, RXRB, SAMD9, SCGB1D1,
SEMA6C, SEMA7A, SERPINB8, SETD4, SGK2, SIGLEC7, SIRT3, SIRT6, SIRT7, SLC16A10, SLC25A16, SLC2A4, SLC33A1, SLC39A1, SLC6A2, SLC7A4, SLCO5A1, SMAD4, SMAD5-AS1, SMARCD1, SMG5, SMOX, SNAPC5, SOX15, SP100,
SPEF1, SPTBN5, STRN, STX16, SULT1B1, SYMPK, TAF6, TAS2R13, TAT, TBX19, TDRKH, THRAP3, THRB, TK2, TLE6, TLR4, TLR6, TPP1, TRIP11, TRMT11, TRMT5, TRPM2, TSPAN8, TTLL5, TULP2,
TULP4, UBA52, UBE2NL, UBXN2B, UGGT1, USP34, VPS50, WWC1, ZBTB25, ZBTB7B, ZDHHC17, ZDHHC18, ZNF154, ZNF200, ZNF236, ZNF239, ZNF267, ZNF287, ZNF335, ZNF35, ZNF391, ZNF467, ZNF550, ZNF835, ZNRD2

Down-regulated or lower (300):
ADAM2, ADAMTS8, ADCY10, ADGRE3, ADRA1A, AHCYL1, AKR1C4, ALKBH4, ALPI, ANKRD34C, ANKS1B, ANXA2P1, AOC3, ARHGAP6, ARHGEF16, ARHGEF9, ATOSB, ATP2B3, ATP6AP2, ATP6V0A1, ATXN3L, AZGP1P1, BCKDK, BCL2L11, BLOC1S1,
BNIP2, BTD, C8G, CACNA1S, CAPN5, CASP6, CBLN1, CCNB1, CCRL2, CD24, CDC25C, CDKL1, CEACAM8, CEMIP2, CEMP1, CER1, CHD9, CHRNA3, CHRNE, CLCA4, CLCN2, CLSTN1, CNGA1, CNGB3, CRY2,
CRYBB2P1, CTAGE1, CTIF, CTNND2, CTSD, CYLC1, CYP2E1, CYP2U1, CYSLTR1, CYSLTR2, DAAM2, DHTKD1, DMC1, DNAAF1, DNAJA3, DOC2B, DOCK5, DRD3, DUSP13B, DYRK1B, EDA2R, EDN1, EPN3, EXOSC1, F2,
FABP2, FAM186A, FARSA, FAT1, FBXW4, FCN2, FDX1, FILIP1L, FLT4, FOXD2, FRAS1, FXN, GALNT12, GARNL3, GINS3, GP6, GPD1, GRIP1, GRM6, GRM7, GRTP1, GSN-AS1, GYG1, HCRTR2, HDGFL3,
HMGN4, HNRNPM, HOXC13, HOXD11, HRH4, HTATSF1, ICAM1, IL2, IL26, IMPG1, IRGC, IRS2, ITFG2, JAK3, JPT2, KANK3, KCNQ1DN, KIF23, KIR3DL1, KNL1, KREMEN2, KRT24, KRT3, LGALS13, LINC00312,
LINC01963, LOC100294145, LOC100506935, LOC1720, LOC282997, LPAL2, LPCAT4, LRFN4, LRRC14, LRRC40, LUZP1, MACROD1, MAGEC3, MAP4K2, MAP7, MAP7D3, MBL2, MCF2, MCPH1, MED20, METTL25B, METTL8, MFSD11, MGAT3, MINPP1,
MISP, MITF, MKKS, MON1B, MSH4, MSX2, MTMR7, MYH13, MYH15, MYL2, MYO1A, NABP1, NACA2, NEU2, NFYB, NGB, NIN, NOP14-AS1, NR1H2, NR2F1, NRAP, NSUN7, NTF3, NUDCD3, NUFIP1,
ONECUT1, OR10C1, OR2B2, OR2H2, OXCT2, OXT, P2RX3, PADI4, PAX7, PBOV1, PCBP2, PCDHB17P, PDGFRB, PDS5B, PES1, PHACTR2, PHF24, PIEZO1, PIK3CB, PIN1P1, PIP5K1B, PIR, POU3F3, POU6F2, PPIAL4A,
PPP2CB, PPP2R5C, PRIM1, PRKN, PRMT8, PRPS1L1, PSG1, PTPN1, PTTG2, PUS1, R3HCC1L, RAI2, RETN, RFPL3, RNPEPL1, RPL35A, RS1, RUNX1, S1PR1, SCGB2A1, SCN10A, SCN1B, SCN7A, SDHC, SENP7,
SGCA, SGCG, SH3BP2, SHANK2, SHOX, SLC43A1, SLC44A1, SLC7A10, SMARCAL1, SMG7-AS1, SNAI1, SORBS1, SOS2, SP140, SPACA1, SPN, SPTA1, SRSF4, SSTR5, SSUH2, ST3GAL6, STAMBPL1, STX4, STXBP6, SUPT4H1,
SUV39H2, SUZ12, SV2B, SYNM, TAAR5, TAS2R7, TBX6, TCF25, TCP11L1, TERF2, TGFBRAP1, TGIF2, THRA, TMEM14B, TMEM238L, TMEM39B, TMPRSS2, TNXB, TRO, TRPC7, TRPM1, TSBP1, TSN, TTC22, TTTY2,
URGCP, USP46, USP49, VENTXP1, VEZT, WDHD1, WDR18, WDR59, WFDC8, WNK1, YIPF1, ZBTB18, ZCCHC14, ZDHHC8BP, ZMYM3, ZNF132, ZNF174, ZNF204P, ZNF358, ZNF362, ZNF407, ZNF440, ZNF518A, ZNF749, ZNF780B

Set: MRGPRX1 knockdown 96h HA1E
